Set: CPC013 A549 24H-s1148-10.0
Species: Homo sapiens
Database: Enrichr library LINCS L1000 Chem Pert
Set type: genes differentially expressed after treatment with a drug or compound
Resource: https://clue.io/

Up-regulated or higher (28):
ECEL1, AKAP13, ACAA2, RAB11FIP2, ARHGAP25, ALOX5AP, TLR4, ODR4, STUB1, IFNA2, ZNF586, XBP1, LIPA, NPRL2, ABCA5, CDK10, BBS4, NIPSNAP1, RAD50, P4HA2, ALDH4A1, APOE, CORO1A, CEP57, ARPC2,
ADRA1A, SH3BP5, CCNF

Down-regulated or lower (40):
ACTB, ADAM5, AK2, AMD1, ANK1, ANK2, ANKRD12, CALY, CAPN1, CD40, CD58, CDC16, CES3, COPS7B, DNMT1, DUSP3, EPB41L1, ETAA1, FAM234B, FKBP14, FOLH1, GM2A, GNG5, HEATR1, HNRNPH2,
IPPK, ITCH, ITGB3, LAGE3, LSR, MCTP1, MYL9, NPBWR2, PLA2G2E, PLEKHH3, PMP22, PSORS1C2, TEAD3, WASF3, ZNF813
